Gene set: Radotinib_NCI-H661
Species: Homo sapiens
Database: Harmonizome dataset Tahoe Therapeutics Tahoe 100M Perturbation Atlas
Description: Radotinib perturbation in NCI-H661 cell line (Tahoe Therapeutics)
Set type: drug perturbation
Association: gene-drug perturbation associations by differential expression of gene following drug perturbation
Measurement: gene expression by RNA-seq

Increased expression (100):
COL11A1, PCLO, CADM2, CTNNA3, CTNNA2, ERBB4, HSP90AB1, SLC38A2, PEG10, IMMP2L, ITGAV, UACA, VIM, HCN1, EEF2, PRELID2, PARD3B, POTEF, DST, EIF4G3, NTM, COL5A2, GAPDH, RPS4X, APLP2,
LRRC4C, CDH10, TRIO, RBMS3, GARS1, RALGAPA1, MACF1, SRRM2, ENO1, ANXA1, NCOR2, CSMD3, HDAC9, MBD5, TOR1AIP2, KIF21A, HNRNPA1, BMPR2, ARID1A, HSP90AA1, SMYD3, RPL11, TPR, RPS3, ATRX,
EIF5B, SEMA3C, SET, PCM1, RAD51B, DLG1, DOCK5, P4HA1, DENND1A, PDIA6, GSE1, ZBTB20, SESN2, BCAS3, SLK, ARB2A, PRPF40A, NPM1, DOK6, HYOU1, SYT1, UTRN, MYO9A, RPS23, PA2G4,
PDE4D, NCOA2, NKD1, HSPA9, PPP1R12B, AKAP9, SKIL, CBX3, PRR16, ATXN10, STAM2, LOC112694756, SAMD4B, RPL32, ITGB1, EIF5AL1, CSDE1, KCTD16, NSUN6, PCDH7, WWOX, NRDC, AKT3, WASF2, HERC4

Decreased expression (100):
ANKRD33B, HSPA5, TOP2A, BACH2, PTMA, PDGFC, NFKBIA, TMSB10, MRPS30, RPS16, ARL6IP1, GNB1, RPS27A, ISG15, RPS8, AP3B1, PPP1R12A, FBXO11, G2E3, ZFAND3, YWHAZ, EMP1, RBM20, NCOR1, ANXA2,
CXADR, KIF4A, CAVIN1, ZFPM2, RPL35A, RBM39, ACTG1, KDM5B, BAZ1A, B2M, ENAH, ZSWIM6, RLF, YWHAE, HS6ST2, ABL2, UPP1, APP, ELF2, DYRK1A, TAF1D, CENPE, HNRNPU, VCL, TXNRD1,
TPT1, LATS2, HDAC2, FOXO3, MKI67, PTP4A2, STAG2, MB21D2, CENPF, ARID4B, ANKRD11, ASTN2, MDFIC, RPL31, HSPD1, MAP4, TSC22D2, RPS24, SMC4, BAZ2A, RAD21, PLPP1, ABCA1, ZNF292, WSB1,
AHNAK, TRERF1, NUSAP1, FOXP2, RHEB, H3-3B, SOX5, PPP2CA, ZBTB35, LRMDA, BBX, CSE1L, HNRNPK, KMT2E, ADGRL2, ILRUN, PUM1, KHDRBS1, RFPL4B, RPS25, FAM177A1, ZNF207, STRN3, MAP1LC3B, RPL37
